Gene set: PPP2R2D
Organism: Homo sapiens
Source: Harmonizome dataset CM4AI KOLF21J CRISPRi Gene Perturbation Atlas
Set type: gene perturbation
Association: gene-gene perturbation associations by differential expression of gene A following perturbation of gene B
Measurement: gene expression by RNA-seq
protein phosphatase 2, regulatory subunit B, delta.  (NCBI Entrez Gene Database, 55844)

Increased expression (227):
SEPTIN12, DLK1, CAPSL, NUDT18, ENTPD8, F2RL2, CCR6, IGFL4, ATP6V0D2, ABCA9, RUFY4, DNAH8, KCNA1, IL5, CYP26B1, ACKR5, ZPBP, GPR12, PTPN7, NIPSNAP3B, TIGD3, POPDC2, GLUD2, PCDHB7, GLYAT,
PRELP, GJA3, SLFN11, SLC6A19, COL20A1, LRRD1, TLDC2, SDR9C7, KLRK1, HORMAD1, DPEP2, BHLHE22, OR51L1, KRT77, LGALS2, LGALS9, CPLX3, AIPL1, MPP4, CDRT15, SLC28A2, PTGER1, TRPV5, SIRPB2, BLK,
PDZD9, GJB4, MSC, RSPO3, SSTR3, TRPV6, LOC105378220, PRB1, LOC124906892, CMA1, HBG2, MYH6, PROX2, WNT16, DOK7, OR51M1, GCSAM, AVPR1A, ALDOB, CFAP65, KRABD1, COXFA4L2, OR56B2, LINC02268, MEIOSIN,
GSTT4, KASH5, TBXT, GATA1, GATA2, HNF1B, HPR, WNT11, TNFRSF19, CCDC13, RHOXF2, KLHL30, PCDHA7, LIPK, CLIP4, UROC1, MSX1, OPN4, EXOC3L1, KLRF1, TBX5, SLC9A3, TLR4, SCRT2, TMCO2,
FAM153A, FOSB, SPATA4, CD53, CPA3, TTC9B, DRD2, PCDHGA4, WNT7A, TEKT5, DHH, HMGCS2, BPIFB4, APOH, PPIAL4C, MRLN, TCEA3, TBXA2R, EXTL1, EFCAB3, NUP210, MKRN3, PPP1R14D, P2RX6, ASTL,
TSPAN16, C4B, HPGDS, WNT10B, FKBP1C, CCDC71, C22orf31, ZNF835, OR52N2, CSF1R, CD27, PRPH, POF1B, TEAD2, ITGA10, KCNV1, SPEF1, LY96, TF, NOBOX, ART4, ADRA1B, TECRL, RP1, POTEF,
NPAS4, NDST4, PPP1R3A, TGM6, PPP1R3G, ZPLD1, DCT, TMPRSS15, CCDC166, PSMA8, ACKR1, MRGPRX3, TMPRSS12, NLRP6, HIGD1C, PTGDR, CCDC180, EXOC6, UPK1B, PARP15, ACTG2, FASTKD4, TAF12, ETFB, TRPS1,
CYB5D1, API5, SMG6, XPNPEP1, MSRB2, NCAM1, GCLM, DACT3, PRKD3, USP26, SOX6, ABCG5, MRPL53, RNF17, NPFF, ZNF251, FER1L6, LMNTD2, SNTN, PF4V1, ACE2, PRSS53, SERPINB8, CASP4, PRDX6,
HSPD1, NMUR1, PYCR1, CSAD, TMEM45A, NHEJ1, MRNIP, EMC6, RAPGEF5, RINL, RBP1, TOMM22, SEC13, EIF4A3, TRPV2, UPK3A, PCDHB13, CAGE1, CHRNA5, PIGQ, OSTM1, ONECUT2, UQCRFS1, PAICS, SCAMP3,
PUM1, ARHGEF18

Decreased expression (108):
ACKR3, NPIPB15, C1orf87, RAB40A, FOXI3, EGFL6, NOS2, GPRASP1, CD22, ABCA4, GPD1, AMDHD1, LY6G5C, CYP2J2, RERGL, NUTM2D, TPPP, BFSP2, AVPR1B, ARL14EPL, SYT15, CFAP45, IAPP, ANXA10, CKM,
COL19A1, TXLNB, TNNI1, CNTNAP4, KCNB2, PTPA, GABRP, HUS1B, TRIM55, PTPN20, CALR3, NAALADL1, NLRC3, ZC3H12A, RPA4, CASS4, TTC29, EDN1, ITLN2, MAVS, CIAO2A, OSER1, ANGPT4, CNTN3, USP8,
CYP51A1, MPRIP, CNRIP1, CGNL1, MIDN, RPL23, GRIPAP1, GNRH1, CORT, NTSR1, MYL7, MYL11, PPP2R2D, GPR75-ASB3, PLA2G10, TRPM1, RAD52, SPON2, SLCO6A1, VTI1B, ABI3BP, KCTD14, ZMYND19, GFM2, RO60,
SPEF2, ITGA11, EPHA10, FAM120B, COL6A3, RAB33A, ITPR1, ERV3-1-ZNF117, CLCN1, KCNH4, GATAD1, HUWE1, PPP2R3A, DPY19L2, NEURL1, SFRP2, TYRO3, PCDHA13, KCTD10, MAN1B1, GAMT, ATP6V1H, SRA1, AKR1C3, CCDC28A,
AFAP1L2, ASCC2, ARMC10, RTTN, ITSN2, LYN, GPHRB, ELF1
